# GSE164529 0 V 1 TAMOXIFEN HUMAN

Organism: Homo sapiens
Source: Enrichr library RummaGEO DrugPerturbations 2025
Set type: genes differentially expressed after treatment with a drug or compound
Resource: https://rummageo.com/

Up-regulated or higher (874):
SRD5A1, LGALS3BP, SCEL, CEACAM5, KCNC4, S100A9, C22orf23, DHRS2, SLCO3A1, USP1, MROH7, ETV4, GALNT6, TEX48, JAK1, GNG10, GABRP, MIURF, PRXL2A, GLMN, TMEM185A, STEAP4, CDC42EP3, ESYT2, RANBP17,
GLYAT, HEG1, IRX2, APP, BTC, HUNK, TACSTD2, ZC3H12C, WWOX, GALP, ASS1, LIMCH1, TM2D1, MARCKS, ZNF419, TFAP2A, TBC1D2B, S100P, IFI44, ADAMTS17, SH3TC2, FGD5, NRDC, COXFA4L3, FXYD5,
RNASEH1, IFNGR1, DTX4, IFNE, MFSD6, PTCD2, HYKK, PHLDB2, MYCL, IER5, EPHB6, PPP2R2B, PLAAT4, PARP12, CARMIL1, PRKD2, SEMA6D, RNF114, TNFRSF21, FAM110C, KRT80, ATP7B, CDH5, MSI2, PI4K2A,
TRIM14, PGM1, CYTH3, SLC25A15, SLPI, ABCA4, ULBP2, HSBP1L1, PABPC4, SLC31A2, IL18BP, BHLHE40, CYB5R1, CXCL8, ENTPD1, IGFBP3, CMPK2, DUSP10, IFFO2, GLYATL2, PLAC8, PXMP4, OGT, UBAC2, UBE2QL1,
DNPEP, CMTM3, RAPGEF5, SSPN, DPP4, TTLL11, ATP1A4, CTSH, BCAS1, CREB3L2, CFAP263, TP53INP2, F3, CNTNAP3C, ASIC1, PPARGC1B, TPM1, SFTPA2, TNFRSF10A, BTG2, GRIK3, APOL2, TNFAIP8, AFDN, SLC38A1,
PDGFC, OPTN, NBPF10, STEAP3, TMEM231, KIF20B, NUAK2, ATF3, ITPRIPL2, TRIP10, PDSS2, KRT86, CHMP1B, ZNF548, ITGB5, PVR, LAMB1, KRT71, CAVIN1, TXNDC12, GPRC5B, GRAMD1B, LY6G5B, AIFM1, ZNF8,
SLC17A5, ZBTB24, TEAD1, EPB41, RHOV, PROSER2, ZNF343, WNT10B, FAM169A, PRPF38A, TXNDC5, RTN4IP1, ZNF488, ELF5, TNS3, ZMAT3, IFIT1, PDIA5, STAT3, BACE1, FASN, KAT2B, SGCE, YBX1, UQCRH,
INSIG2, SYNE3, OAS3, PLA2G2F, SH3YL1, SLC23A1, TAGLN, DUSP4, MYT1, ZFP36L1, CPXM2, GNPDA2, PADI2, RHOBTB2, IFIT5, IFIT2, CREG2, DENND11, RORA, ATG9B, RAI14, BHLHE41, PKDCC, CYRIA, ABTB2,
FN1, STS, TMEM147, SAMD9, RAVER2, SEMA5A, AMOT, WDR17, CXorf49B, SLC1A3, WARS1, CPE, GNAI1, ZFYVE9, MAP3K9, GPR87, PFKFB2, ZNF587, SRXN1, NABP1, TACC1, TUBA4A, APOL6, SOX9, SH3BP5,
PDE4B, PPT1, TERT, INPP4A, VSIG10L, SACK1A, C1QTNF6, ALG6, HAPLN1, MYO1E, S100A3, MBNL2, MMD, SLTM, NTN4, ACOX1, TTC4, AADAT, ALDH1L2, LOC102724023, ST3GAL4, TSSK4, CABLES1, PLCG2, STXBP1,
STRA6, CLEC3A, GPNMB, CNKSR3, CDH10, BRWD3, PARP6, NEDD9, MITF, QSER1, SOBP, GFI1, LPCAT3, MYSM1, TCP11L1, COA7, ABCC3, TRIT1, GMCL2, CPZ, EPAS1, TMC7, LRP2, PHF10, LIF,
CSPG5, ATXN7, INHA, SLC45A3, ACSL4, TNNC1, FBXO25, ACTA2, MX2, AKR1B10, KIZ, HPGD, GPR179, TGFB2, GOLGA8N, ADAMTSL4, PCSK6, ERO1B, ARL4C, TCHH, OSBPL6, MOB3C, POGLUT2, VWDE, KCTD12,
CPT2, NEURL3, CEACAM1, AP3S2, CRTC3, CKLF, FUT3, PLEKHG4B, CEACAM6, PPARG, TMBIM1, ACSL5, PRTG, ERG, TM4SF1, DEPDC7, MGAM2, CD44, SLC2A12, SCO1, FBXO32, TSC22D2, PLXNA2, ALOX5, ITPR1,
TSC22D1, MCTP2, MRPS25, ANKRD13A, DHX33, HSD3B1, EFNB2, SYCP2, CD59, OCRL, OSBPL9, LAP3, MYC, LOXL2, ZNF608, UTP14A, GABARAPL1, ACSM3, AIRIM, SLC18B1, KRT81, SEC14L2, ABTB3, KCNK15, ADD3,
PNN, PGPEP1, PTGES, MPRIP, ZNF597, RASD1, SLC35F6, DNAJB1, EBNA1BP2, RASSF2, LXN, HTR7, SEMA3E, LGR6, SLC9A7, SLC22A5, RNF144B, UPP1, PMEPA1, CHST3, BDKRB2, VGLL1, ELF4, PYGO1, ETV5,
IRF8, PPP1R9A, ADAM12, SLC2A3, TCIM, ZNFX1, DKC1, POF1B, ATG4C, PTPN3, TRAM2, SEPTIN6, RGS16, PARP14, HTR1D, BLACAT1, SLFNL1, FNDC3B, TCEANC2, RRAGD, RND3, ADCY5, PABIR2, SIRAL2, SH3PXD2A,
EDEM1, LHFPL5, HLA-B, RAB15, GDPD5, PARS2, CERK, B2M, ABLIM3, CTPS1, MLXIPL, TRAF3, PPP2R3A, ZDBF2, NIBAN1, USP24, ZNF691, AK2, PRDM5, DYNC2I1, MAPK4, STYXL2, LRATD2, P3H1, OASL,
SP6, MALL, RHOU, UBE2L6, CAMK1D, CDS2, SAMD4A, MOB3B, EYA2, GLP2R, EDN1, ROBO1, PDE4D, SLC4A8, LMO4, ZC3HAV1, TRIM56, RNF170, QPCT, CP, PTPRR, TMEM45B, FAM174B, ARHGAP26, ALDH1A3,
EFCAB7, RCN1, MAML2, RAB6B, MPG, PLEKHA2, MRPL37, TMEM63C, PRKCA, LIPK, PRKAA2, ZNF780B, YARS1, USP45, VAT1L, L3MBTL3, ASPH, AK4, TSPAN2, TRIM21, GLB1L2, SLC35G1, IFIH1, XYLT1, FAT1,
COTL1, GPR78, CYP1B1, THEM4, P2RY6, ALDH5A1, MICAL2, PRG2, XPNPEP1, DMKN, MAP7D3, IGSF11, GJA5, LEPROT, SPACA6, TARBP1, NSUN4, SUN3, MIER1, FHL2, EEF1AKMT3, CLMN, LRP11, NDUFA1, RPL22L1,
SRPRB, TNFSF15, L1CAM, ZNF175, ST6GAL1, RPS12, PTGER4, SOD2, CENPV, NAV1, KLK8, TMEM59, TNFAIP2, NR3C1, PTPRB, HLA-C, CYP24A1, MDN1, TNFRSF10B, IQCJ-SCHIP1, SCNN1A, ZDHHC11B, CD109, RADX, ALPK3,
LRP8, MRPS15, SNAI2, GOLM1, TGFBI, ISLR, SEPTIN8, CHAC1, P2RY2, AP3B2, SMOX, DOCK7, CRISPLD2, SSBP3, MACROD2, ITM2C, EML6, ZBTB33, FUT9, VGLL3, BCL6, KBTBD11, CLCC1, DNAH5, DYRK2,
SEMA5B, GALNT14, RASSF3, ATL1, DDX60, ANKRD6, CTSL, MTHFD1L, HLA-DOB, MEAK7, PADI3, SH2D4A, GPRIN2, STAT5B, ACSL1, DNAH11, GUCY1A1, FYN, ARHGAP9, CAMK2D, TMEM43, PPFIBP2, CYP11A1, NOLC1, DDX60L,
OXTR, RPS8, MUC1, BUB1B-PAK6, PYGL, ADA, WIPF1, ATP1B1, APOL1, PXDC1, TMEM139, TTC9, AVPI1, CRYBG3, COL17A1, SLC41A1, ITPRIP, ATP2B4, ATP6V0A4, TRIB2, PMP22, PEG10, RPS18, TFPI, LAMC1,
DOCK11, SEMA7A, PCOLCE2, ENC1, ZNF474, FMNL3, FAM13A, DOCK9, RIPK4, RNF128, BTF3L4, LDHA, LMO7, PARP9, ABCG1, MYO10, ETS2, NOP56, PDIA6, FGFR2, DDIT4, MX1, THSD7A, HPDL, DTX3L,
TNS1, BAG1, MYEOV, B4GALT5, DAPK2, CXCL17, STAT4, BTBD3, PPT2, GJB3, PRMT3, TRIM16, EGFL8, NMNAT2, GNE, PATJ, MYPN, INPP5B, TENT5A, UBASH3B, ABCG2, RCC1, GATM, LOC102724428, MAP7,
ADAM17, ADRA1B, GRAMD2A, VEGFA, LAMC2, ZNF569, ZNF827, ITGB6, LIMA1, TBC1D8, SERPINE1, TMPRSS2, LIN7A, DHRS3, ZNF704, PDK4, KTI12, HERPUD1, CLDN1, PGCKA1, RNF145, CHKA, RASSF10, N4BP3, MDFIC,
GRHL1, RAB29, PDLIM1, ZNF658, STAT1, PRKD3, RFTN1, CCR1, PRKAR2B, DOCK5, PM20D2, SEC14L3, BAIAP2L1, S100A4, SASH1, TFPI2, TRIM31, ZNF761, CPA4, NR2F1, VSIR, EGFR, PLAU, DNAJC6, NBPF8,
FNIP2, DIP2B, LONP1, MED8, ZNF75D, UPF3B, ZYG11B, NRK, OAS1, WASF1, FBXO3, SLC16A2, FAM89A, B4GALT4, SHFL, TWNK, DHCR24, CCDC71L, LCLAT1, PSME2, TMOD2, STX16, ZNF331, ERC2, JPH2,
AAK1, KRT4, IRF9, ZFP36L2, CMPK1, AGO4, VTCN1, ZBTB18, MGP, DEPP1, PHLPP2, ALDH3B1, TBC1D4, FGG, C2orf72, HPS5, GRAMD2B, EIF2AK2, RUNX1, HS6ST2, UPK1B, S100A8, ZNF224, F8, ANKH,
PSMG4, MYO18A, BCAP31, TIMP3, KLK6, RBFOX2, BCL2L2, TMEM62, NANOS1, CXCL16, DIO2, CSGALNACT1, NDRG1, NHS, ANTXR1, CYFIP2, SORL1, LUZP2, PLPP3, ZDHHC9, DDIT3, TCAF2, NAV2, HERC4, FBLN1,
MAGOHB, B3GNT3, KLK5, INPP5A, FABP5, P2RX5, SOX21, ADAT2, NUP42, TCF7L2, SMAP2, GFOD1, LITAF, HMOX1, EPGN, BLCAP, KSR1, NCOA7, PLS3, TGFA, SVEP1, MLKL, PDE10A, BPGM, SLC6A6,
IFI6, ACSF2, PADI4, LYSMD4, ELF3, AQP3, CAMK2N1, SERPINB1, MPZL2, MOSPD1, BACE2, CAMK2G, SFXN1, NRP2, RAPGEF2, INSYN1, SYT15B, RNF157, IFIT3, LMO2, IRF2BP2, PITPNA, CCN2, TIMM10B, SMCO4,
MYLIP, MANEAL, CPEB4, IRF1, ADGRE2, ELAVL2, ANXA8L1, PELI2, RCAN1, P3H2, BAMBI, DESI2, SCD, NT5E, SLC7A6, CEMIP, ANKS6, GPRIN3, SPOCK1, PRNP, TCHHL1, ELL2, ARRB1, ZNF418, OAT,
NPAS2, LYST, ANGPTL4, MARCHF8, SLC25A37, SERBP1, PLAAT3, SMAD3, MUC3B, CHST11, TNFRSF19, TDRD1, SOCS6, SCGB1D1, CCL5, ICAM1, CRIM1, ITGA2, SLC39A10, NPY4R2, DOCK2, ZIM3, ZDHHC14, ERAP1

Down-regulated or lower (737):
A2M, ABAT, ABCC5, ABHD2, ABLIM1, ACAA2, ACAD11, ACBD5, ACOT2, ADAMTS19, ADAMTS9, ADAMTSL3, ADCY1, ADCY9, ADGRV1, ADIPOR2, AFF1, AFF3, AGR2, AGR3, AHDC1, AHNAK, AJUBA, AKAP12, AKR1C2,
AKR1C3, AKTIP, ALCAM, AMFR, AMPH, AMTN, ANAPC7, ANKRD50, ANO10, ANXA6, AOPEP, AOX1, AP5B1, APBB2, APOD, AREG, ARHGAP17, ARHGAP32, ARHGAP36, ARHGEF26, ARHGEF37, ARID1A, ARID2, ARID3B, ARL3,
ARMC9, ARMCX1, ARMCX2, ARMCX3, ARMCX4, ARMCX6, ASCL1, ASCL2, ASRGL1, ATP2A2, ATP5IF1, ATP6V1E1, ATP8B2, ATP9B, ATRIP, B3GALNT1, B3GALT5, B3GALT6, B4GALNT1, BAG3, BCL2, BCL9, BICD1, BLVRA, BMERB1,
BMP4, BNIP3, BNIPL, C1orf226, C1R, C3orf70, C5, C5AR2, C6orf141, CA12, CA2, CA8, CADPS2, CALCR, CAPZB, CCDC170, CCDC69, CCDC88A, CD2BP2, CD9, CDC45, CDCA3, CDH18, CDH26, CDKN1B,
CDKN2B, CDON, CENPO, CEP104, CEP15, CEP85, CERS2, CGN, CHD4, CHD6, CHPT1, CHRM1, CHST1, CHST15, CISH, CKAP4, CLCNKA, CLEC16A, CLSTN2, CMBL, CNGB3, CNPY4, CNTN5, COCH, COG7,
COL12A1, COL21A1, COL3A1, COL4A5, COL5A2, COL6A1, COL9A3, COMMD3, CORO1C, CPA6, CPM, CRACD, CREB3L4, CREBBP, CRISPLD1, CRYBG1, CSRNP2, CSRP2, CSTF2T, CTDSP2, CTNND2, CTSV, CUEDC1, CUX1, CXCL12,
CXXC4, DBN1, DCAF4, DCDC2, DCPH1, DCTN2, DDX23, DEPTOR, DFFA, DGKA, DHDDS, DIP2C, DIRAS1, DKK1, DLC1, DNAAF1, DNAJA2, DNAJC1, DNAJC12, DNAJC14, DNAJC22, DNAJC30, DNMT3B, DOCK10, DOK4,
DPYSL2, DRC9, DSCAM, DSG2, DSPP, DTNA, DUSP18, DYNLL1, DZIP3, E2F6, EARS2, EFHD1, EFNA2, EFR3B, EGR3, EHD2, EID1, EIF4A1, ELAPOR1, ELAPOR2, ELOF1, ELOVL2, EML1, EMP2, ENAH,
ENO2, ENPP1, ENTREP1, EPB41L2, EPB41L5, EPHA6, EPHA7, EPS15L1, ERBB3, ERBB4, ERC1, ESR1, ESYT1, EVL, EXOSC10, FAM167A, FAM234B, FANCC, FAR2, FARP1, FBH1, FBP1, FBXO42, FCGR2C, FCGRT,
FEN1, FGFRL1, FHIP1A, FIGN, FILIP1L, FKBP10, FKBP4, FMN1, FOSL2, FOXA1, FOXO3, FOXP1, FRAS1, FREM2, FSIP2, FTSJ3, FUT8, FZD4, FZD8, GAB2, GABPB2, GALM, GALNTL6, GATA3, GATA4,
GATA6, GBP2, GDNF, GFRA1, GGA2, GHR, GINS2, GJB2, GLRA3, GMPR, GNA14, GNAI2, GNB1, GPC6, GPD2, GPR143, GPR157, GPR37, GRB10, GRB14, GREB1, GRHL2, GSE1, GSTZ1, GULP1,
H1-0, H1-5, H2AC11, H2AZ2, H2BC11, H2BC5, H2BC9, H3-3B, H3C7, H4C15, HDGFL3, HEBP1, HECW2, HES2, HEY2, HIP1, HIPK2, HLA-DQB2, HLA-DRB1, HMCN1, HOXC12, HSPB8, ICA1, ICMT, ID2,
ID4, IGF1R, IGF2BP2, IGFBP4, IGSF1, IGSF3, IL1R1, INAVA, INHBA, INKA2, IRF6, IRS1, IRX3, ISOC1, ITGA7, JAK2, JARID2, JPT2, KALRN, KAT6B, KATNAL1, KCNJ8, KCNK1, KCNK6, KIF13A,
KIF1B, KIF24, KLC1, KLF9, KLHDC8B, KLK1, KLK11, KLK12, KLRG2, KRABD5, KRT13, KSR2, LAMA4, LARGE1, LARP4B, LCMT1, LCMT2, LDLRAD4, LDOC1, LMCD1, LMX1B, LNX1, LNX2, LONP2, LONRF2,
LOXL4, LPAR5, LRIG1, LRP1B, LTBP1, LUC7L, LURAP1L, LYPD6, MACF1, MAGED2, MAGI3, MALRD1, MAOB, MAP3K12, MAP4, MAPK13, MAPK1IP1L, MAST4, MASTL, MAT1A, MATN3, MB21D2, MBOAT1, MCHR1, MCM10,
MECOM, MED11, MED13L, MEGF9, MEIOC, MEIS1, METTL1, MEX3A, MFAP2, MICB, MLH1, MLLT3, MMP16, MMRN2, MPP7, MRPL40, MRTFB, MRTO4, MSMB, MSRB2, MTMR7, MTSS1, MUC5AC, MUC5B, MUSK,
MXRA5, MXRA7, MYB, MYBL1, MYL12BP2, MYL9, MYOF, N4BP1, NAB2, NAGK, NALF1, NBPF1, NBPF4, NCAM2, NCAPD2, NCKAP5, NCOA5, NCOR1, NCR3LG1, NDE1, NEB, NECAB1, NECAP2, NECTIN3, NEK3,
NES, NEURL1B, NFATC2IP, NFKBIZ, NHERF1, NKAIN1, NMD3, NOS1AP, NPNT, NPR1, NPY1R, NR0B2, NR2F2, NRBP1, NRCAM, NREP, NRG3, NRP1, NSMCE1, NXPH1, NXPH3, OLFM1, OLFML2A, OR52E4, P2RX7,
PAFAH2, PALLD, PAPSS2, PARD3, PBRM1, PBX3, PCDH10, PCDH7, PCDHA5, PCDHA6, PCDHB12, PCDHB13, PCDHB14, PCDHB16, PCDHB5, PCDHB6, PCDHB8, PCDHGA2, PCDHGB5, PDE3B, PDPK1, PDZK1, PDZRN3, PFKM, PGR,
PHF13, PHGDH, PIGV, PIK3R1, PIP4K2A, PIP4K2C, PITRM1, PKIA, PKIB, PKN1, PKP1, PKP4, PLAAT2, PLCB1, PLCB4, PLEKHB1, PLEKHH2, PLOD2, PLXDC2, PLXNA4, POGZ, POLR3K, POTEI, PPFIBP1, PPM1G,
PPM1K, PPM1L, PPP1R10, PPP1R1C, PPP1R8, PPP3CA, PRAME, PRDM2, PREX1, PROCR, PROSER1, PRSS23, PRTFDC1, PSD3, PSTPIP2, PTPN13, PTPN21, PTPRG, PTS, PXMP2, RAB11FIP1, RAB13, RAB30, RAB32, RAB37,
RAB3D, RAC2, RAPGEFL1, RASGRP2, RBL2, RBM24, RBMS2, RCL1, RERE, RERG, RET, REXO5, RGL3, RGS12, RHOBTB3, RIMKLB, RIOX1, RLN2, RMC1, RMND1, RNF150, RNF43, RNFT2, RORC, RTCB,
SALL2, SALL4, SAMD15, SATB2, SBK1, SCIN, SCUBE2, SCUBE3, SDC2, SELENBP1, SELENOP, SEMA3A, SEMA3C, SEMA3D, SEMA6A, SEPHS2, SEPTIN4, SEPTIN5, SERPINA1, SERPINA3, SERPINA5, SFMBT1, SFXN2, SGK1, SGMS1,
SH3BGRL, SHH, SHISA9, SHMT1, SHROOM2, SHROOM3, SIAH2, SIDT1, SIN3A, SIPA1L2, SKIDA1, SLC16A6, SLC19A2, SLC1A2, SLC24A3, SLC25A30, SLC2A10, SLC35E2B, SLC38A1, SLC39A6, SLC6A14, SLC7A2, SLC7A8, SLC9D1, SLFN11,
SLFN5, SLIT2, SMARCC2, SMARCD3, SMC1A, SMIM14, SMPDL3B, SMUG1, SNCAIP, SNF8, SNN, SNRNP35, SOCS2, SORCS1, SOX3, SP8, SPANXA2, SPART, SPATA13, SPATA17, SPATA9, SPATS2, SPATS2L, SPECC1L, SPMIP5,
SPOP, SPTSSB, SS18, SSH1, ST6GALNAC2, ST8SIA4, ST8SIA6, STAM, STARD10, STARD13, STAT6, STC1, STC2, STMN1, STX2, SULF1, SUSD4, SYNDIG1, SYNE1, SYNJ2, SYNPO2, SYTL4, SYTL5, TAF3, TAOK3,
TBC1D9, TBX20, TCEA3, TCF7L1, TEAD2, TENT5B, TENT5C, TESMIN, TET2, TET3, TEX14, TFF1, TFIP11, TGIF2, THSD4, TIFA, TIMELESS, TIPE1, TJP1, TLE1, TMED8, TMEM106C, TMEM150C, TMEM164, TMEM26,
TMEM64, TMEM98, TMPRSS3, TMPRSS4, TMSB10, TNFRSF14, TNFSF13, TOB1, TPD52L1, TRAF5, TRANK1, TRIM36, TRIM45, TRPS1, TRPV3, TSPAN13, TTC39A, TTC39B, TTC6, TUBA1A, TULP3, TXNIP, UBAP2, UBC, UBE2F,
UBE2L3, UBE3B, UBE4B, UCP2, UFD1, UGDH, UGT2B15, UNC13B, UNK, VANGL1, VAV3, VCP, VDR, VPS33A, WASF2, WBP11, WDFY4, WDR72, WNK1, WWP1, XBP1, XTBD1, YWHAH, ZAN, ZBTB10,
ZCWPW1, ZFHX3, ZG16B, ZMYND11, ZMYND8, ZNF438, ZNF462, ZNF703, ZNF771, ZSWIM5, ZSWIM6, ZWINT

Study: GSE164529
